Organism: Homo sapiens
Source: Enrichr library LINCS L1000 Chem Pert
Set type: genes differentially expressed after treatment with a drug or compound
Resource: https://clue.io/

Up-regulated or higher (47):
AAK1, ADGRG1, ADRA1A, ARHGEF10, ASB4, BRD3OS, CEND1, CLCNKB, CYP1A2, DNTTIP2, DTNA, EDEM2, EIF4B, EIF4E, FAM234B, HAVCR1, HTR2C, HTR3A, HUNK, IFNGR1, IFNW1, IGF1R, IL16, IL22RA1, IL27RA,
INPP5B, ITGA5, ITGA6, KBTBD2, KDM5B, KIF18B, KLHDC8A, L1CAM, LOC100508797, LOC145678, LOX, MBNL1, MEIS3P1, NPHS1, PCMT1, PGM5, PPIA, PRAF2, SNHG20, TGM2, TM4SF1, WASHC3

Down-regulated or lower (31):
- BNC2 (basonuclin zinc finger protein 2)
- BBX (BBX high mobility group box domain containing)
- ACSBG1 (acyl-CoA synthetase bubblegum family member 1)
- TSPAN6 (tetraspanin 6)
- CD163 (CD163 molecule)
- ABCF3 (ATP binding cassette subfamily F member 3)
- TMEM267 (transmembrane protein 267)
- DHRS2 (dehydrogenase/reductase 2)
- ASGR2 (asialoglycoprotein receptor 2)
- ALDOA (aldolase, fructose-bisphosphate A)
- FBXO38 (F-box protein 38)
- BRCA2 (BRCA2 DNA repair associated)
- ADCY2 (adenylate cyclase 2)
- APOD (apolipoprotein D)
- ERG28 (ergosterol biosynthesis 28 homolog)
- ESRRA (estrogen related receptor alpha)
- ASIC2 (acid sensing ion channel subunit 2)
- APOC4 (apolipoprotein C4)
- NRIP1 (nuclear receptor interacting protein 1)
- BNC1 (basonuclin zinc finger protein 1)
- ARHGAP25 (Rho GTPase activating protein 25)
- EPHA3 (EPH receptor A3)
- ALDH9A1 (aldehyde dehydrogenase 9 family member A1)
- LPGAT1 (lysophosphatidylglycerol acyltransferase 1)
- CCL19 (C-C motif chemokine ligand 19)
- BTC (betacellulin)
- SCP2 (sterol carrier protein 2)
- AP1M2 (adaptor related protein complex 1 subunit mu 2)
- TNFRSF4 (TNF receptor superfamily member 4)
- ATXN7L1 (ataxin 7 like 1)
- CROCC (ciliary rootlet coiled-coil, rootletin)

Gene set: CPC009 A375 6H-BRD-K09716788-10.0
